BRD-A19248578_L5288-1MG_SKB_24.0_h_10.0_um
Homo sapiens, Harmonizome dataset LINCS L1000 CMAP Signatures of Differentially Expressed Genes for Small Molecules

Set type: small molecule perturbation
Association: gene-small molecule associations by differential expression of gene following small molecule perturbation
Measurement: gene expression by L1000 assay

Increased expression (19):
- 1060P11.3
- A2M (alpha-2-macroglobulin)
- ABCA1 (ATP binding cassette subfamily A member 1)
- ADGRF5 (adhesion G protein-coupled receptor F5)
- CD163 (CD163 molecule)
- COL15A1 (collagen type XV alpha 1 chain)
- CXCL14 (C-X-C motif chemokine ligand 14)
- DPP4 (dipeptidyl peptidase 4)
- DPYD (dihydropyrimidine dehydrogenase)
- FABP4 (fatty acid binding protein 4)
- HMOX1 (heme oxygenase 1)
- MAN1A1 (mannosidase alpha class 1A member 1)
- MAOA (monoamine oxidase A)
- NPC1 (NPC intracellular cholesterol transporter 1)
- PCSK1 (proprotein convertase subtilisin/kexin type 1)
- RHOBTB3 (Rho related BTB domain containing 3)
- SOD2 (superoxide dismutase 2)
- SPARCL1 (SPARC like 1)
- TFPI2 (tissue factor pathway inhibitor 2)

Decreased expression (21):
- INPP4B (inositol polyphosphate-4-phosphatase type II B)
- THBS1 (thrombospondin 1)
- FOLR1 (folate receptor alpha)
- STC2 (stanniocalcin 2)
- MARCKS (myristoylated alanine rich protein kinase C substrate)
- SERPINE1 (serpin family E member 1)
- CCN1 (cellular communication network factor 1)
- RCAN1 (regulator of calcineurin 1)
- DKK1 (dickkopf Wnt signaling pathway inhibitor 1)
- TPM1 (tropomyosin 1)
- TSPAN13 (tetraspanin 13)
- PTX3 (pentraxin 3)
- FN1 (fibronectin 1)
- EIF4EBP1 (eukaryotic translation initiation factor 4E binding protein 1)
- TFF1 (trefoil factor 1)
- ANXA3 (annexin A3)
- CAV2 (caveolin 2)
- CCN2 (cellular communication network factor 2)
- LOX (lysyl oxidase)
- ERBB2 (erb-b2 receptor tyrosine kinase 2)
- GSTP1 (glutathione S-transferase pi 1)
